Organism: Homo sapiens
Source: KEA3, L1000FWD kinase drug targets library
Content: genes that change under drugs that target the kinase (L1000)

Genes (413):
SLC30A1 ANXA4 ADH5 HSPA5 BEX3 KRT17 RHOBTB3 LEFTY1 HYOU1 BLVRB SNRPB MACF1 MMP11 A2M TMPO CYFIP2 ATP1A1 TIMP3 BTG2 FSTL1 HERPUD1 IGFBP1 ASPH ITGB3 BAX
PTGER4 CD4 CCNF WSB1 EGR1 IKBKE TSPYL5 TP53 PRRC2C COL6A2 FDXR IGFBP5 SPTBN1 ALDH1A3 SPATA20 UTP14A COL5A2 P4HB RELN BIRC3 GRIA2 PYROXD1 HSPA1A HSD17B12 CNIH4
BSG FKBP11 NME4 ASPM PIEZO2 PNKP H2BC8 BAG3 RACGAP1 LTBP3 KIF5C EFNA1 KRT19 OLFM4 BIRC2 RPS27L MYBPC1 ITPR1 INSIG1 COL1A2 ATF3 ALDH1A1 CNPY3 PTPRD RRS1
EDNRA TAP1 IFIH1 HEY1 TRIM22 PAPSS2 SRRM2 SLC19A2 THBD SPP1 CHAC1 TM7SF2 MEG3 WNT5A DMBT1 PIK3R1 TNFAIP2 SERPING1 FST ETV1 CCNE2 LAMB3 ICAM1 WWTR1 MCOLN1
GJA1 UCP2 MOK SCD H2BC12L BHLHE40 DUSP10 AMPD3 DLD SINHCAF KRT14 HSPA6 STX1A UPP1 DHRS2 TUBB6 IER3 MATN2 HSP90B1 KIF20A IL1B S100P PLCB3 MALL DRAM1
GPX4 CD1A ACKR3 HTR2B SERPINE2 CD86 CRISP3 ZC3H12A PI3 RNF19B BPGM MAGEA12 NDFIP1 SLC2A6 CTBP1 MAP2K3 ME1 TNC HSPD1 UCHL1 GDF15 HLA-DPA1 DDB2 SQLE LAPTM5
CHMP4A MAPT TM4SF1 COLEC12 MXRA8 SH3TC1 PRKAR2B CYBB DNAJA3 HBB MECOM MAT2A BCL3 GADD45A PRG2 PLCL2 RRAD ERBB3 CDC42 FLNA PSMB3 LBH FOLR1 PMP22 TIMM9
DYNC1H1 GLCE RARRES1 MAP1B PNMA8A TES PLEKHA5 CCL5 DBN1 KLF11 LTB DST AKR1B10 CD1E AKR1C1 TMSB15A MAGEA3 BTN3A2 ECPAS CCL2 TMEM14B TBC1D4 DNAJB6 HSPH1 SESN1
FNTA IFT57 CEACAM6 ALOX5AP ACTN1 NCALD MMP9 NEAT1 PDGFRA COL3A1 C2CD2 HGSNAT IGKV4-1 SATB2 KRT7 KIF18B H2BC7 AREG OPTN LPAR1 MMD LAMC2 PCOLCE TNFAIP8 FN1
TNFAIP3 ANP32B HSP90AA1 PIPOX LAMB1 FCER1A SLC26A2 SLC38A1 LDB2 DNAJA1 TOB1 SC5D TNIP1 ASNS EIF4G1 PSIP1 NDUFA13 FOXM1 GPX3 FAS HRH1 CFLAR E2F5 DNAJB1 COL9A3
SFRP4 FZD5 TCN1 CCR7 COL6A3 IGFBP3 NIBAN1 SLIT2 SYNGR2 CD69 LZTFL1 YPEL5 CCNB1 TUBB2B SOD2 COX11 SLPI PTCH1 ALOX5 CPE CD1B CLEC7A BCL2A1 TSPAN13 WASHC4
SPARC CDH1 ZBTB18 PSAT1 EHD1 PKIA CD93 VCAN DPM3 PSTPIP2 CFH LY6E TRIAP1 NTS SPARCL1 KAZN LCN2 PRSS2 LITAF HPGD CMAHP NFKB2 SWAP70 DNAJB2 GPX1
CX3CL1 MAP3K8 SAC3D1 SPA17 PRC1 TTC3 MRPL33 CCL20 RIPK2 SELE EZR PHLDA1 COL4A2 LPL NCF2 LUM SEMA6A TRRAP ZIC1 FSTL3 MCL1 ITGAM AHNAK LMO2 TPD52L1
OLR1 DRC9 EHF MLF1 CDKN1A SDC4 ITPRID2 UGT2B28 CAVIN2 DEPTOR RELB TMPRSS3 ACTN4 APP DLK1 PAIP1 GEM NFKBIA MKI67 PPFIBP1 PF4 NETO2 TLR4 TAGLN2 NID2
TMOD1 NR0B1 ASS1 COCH TBC1D16 ADCY1 CSF2RB CXCL10 ATP2A2 RDH14 SELENOP SLC20A1 ZMAT3 PCK2 TNFRSF10B CDC20 SPOCK2 EREG SDHC NDC80 H2BC12 CTBP2 TRAF1 ALPP ZMYND8
SLCO3A1 RBM47 AP1S2 ACOT9 FANCL PPM1D RETN SLC5A3 CD58 PRSS3 FLRT2 MAGEA6 UBE2S PIP NT5E KIF14 MPDZ GCH1 NRGN NEFL CTSS NFIB ACKR1 EDNRB CEBPD
PUS7 HSPA8 LAMA4 RAP2C KYNU IL32 SPIB RNF130 PMAIP1 GPM6B CEACAM1 PLAC8 UAP1

Set: CSF1R.EGFR.FGFR1.FGFR2.FGFR3.FLT1.FLT3.FLT4.INSR.KDR.KIT.PDGFRA.PDGFRB CPC014 A375 6H:BRD-K85402309-001-01-7:10
